Organism: Homo sapiens
Source: Enrichr library Drug Perturbations from GEO
Set type: genes differentially expressed after treatment with a drug or compound
Resource: http://www.ncbi.nlm.nih.gov/geo/

Up-regulated or higher (176):
ABCE1, ACKR4, ADAT1, AGPAT5, ALG13, ANKHD1, AOC2, APOLD1, BAALC, BANP, BBOF1, BCCIP, BFAR, BHLHE40, C11orf71, C2CD2, C2orf68, CAPN7, CARF, CCDC102B, CCDC86, CCL2, CCL7, CCT6B, CDC7,
CDCP1, CELSR3, CENPU, CHEK2, COL21A1, CSGALNACT1, CSTF3, CUTC, CYP2B6, DDX21, DKC1, DLC1, DLEU1, DPH5, DTL, DUSP6, DYNC2LI1, EEF2KMT, EIF2S1, ELOA-AS1, ERI2, ETV1, FAM86B1, FANCF, FHL2,
GINS1, GREM2, GTPBP4, GTSE1, H2AJ, HACD2, HK2, HMGA2, HMMR, HNRNPR, HOMER1, HSPA1L, IER3IP1, ITPKB, JMJD6, KIF18B, KRR1, LIF, LIFR, LIG4, LINC00339, LINC00667, LINC00963, LINC01963, LMO7,
LOC100287387, LOC100507619, LOC100509558, LONP2, LRRFIP1, LSG1, LXN, LYRM1, MAD2L1, MAK16, MARCHF3, MCMBP, METTL2B, METTL8, MGLL, MICAL2, MIR22HG, MIS12, NAA15, NAMPT, NEAT1, NR4A2, NUP98, OSMR, PAK1IP1,
PCDHGA10, PCOTH, PDZD8, PEX12, PHF14, PLAT, PLAU, PNO1, PPP1R10, PRELID3B, PTPRE, PTPRO, PUS7, PYROXD1, RABL2A, RAI14, RANBP6, RARRES1, RBM12, RBM14, RBMX, RFWD3, RGS5, RPRD1A, RPS6KA3,
RRS1, RSL1D1, RSRC1, RXYLT1, SEH1L, SELPLG, SEMA3A, SERPINB2, SETBP1, SIPA1L1, SLC20A1, SLC25A32, SLC38A6, SMN2, SNAP25, SNRPA1, SPHAR, SPRY2, SQOR, STAMBPL1, STIL, STK39, SYTL2, TCP1, TEAD1,
TMEM100, TMEM158, TNFSF4, TNS3, TOP1, TRMT13, TRMT1L, TRMT61B, TSPYL4, TTC17, U2SURP, UBA5, UBE2W, USP10, VRK1, WDR3, WDR43, XYLT1, ZBED8, ZC3H4, ZDHHC11, ZNF23, ZNF271P, ZNF544, ZNF91,
ZWILCH

Down-regulated or lower (424):
CNTLN, ID1, CNOT8, MLH3, OSBPL11, ATF4, PRKY, TM2D3, TAF5, STON1, RNF14, DIXDC1, DENND1B, FAM13A, LARP6, MEPCE, SYNRG, ZFTA, H3-3B, TRIM13, LIN37, MEIS1, RRAD, COQ8A, RESF1,
SIAH1, GAB2, CDC25B, RNF103, CCDC28A, BRF2, KBTBD2, INTS6, SSBP2, ZNF394, ADAMTS1, NINL, KCNJ2, CDC42EP2, CENPC, ARMCX5, EAPP, SLC35D2, SLC2A3, LRIF1, OXSR1, RIGI, RIOX1, S1PR1, OTUD3,
BMAL1, NAT1, GEM, IER5, DNAJB2, FAM13B, PKIA, VANGL1, IRF1, IFIT1, KAT5, CDK7, LRCH3, ELF1, FBXO34, PUM1, SAMD9, DDIT4, ARID4A, TBX3, CHIC2, TENT5A, RAB33B, GARRE1, CAMTA2,
MAFB, H2BC21, KIZ, SESN1, KAT7, ADAMTS5, MTHFD2, MAVS, KLF4, HOXA5, RHOB, MKNK2, CLPX, CHAC1, SCAF8, FZD2, PPP2R2A, POLI, PLAG1, AREL1, ETNK1, PPM1D, RSBN1, PDCD4, SINHCAF,
JUND, PLPP1, IFIT2, ZNF227, ZBTB3, DUSP11, PRKRIP1, IMPA1, SLC2A14, PELI1, MORC3, PXDC1, TRIM68, DKK1, ZFP36L2, BMP4, KDM5D, ARL4A, ZNF804A, DNMBP, CPEB1, WDR44, ATG14, ZNF318, CEBPB,
ASTE1, SNAI2, EFNA4, WIPF2, TIGAR, RPRD2, SRSF4, ZBTB5, TNFRSF1A, RPP38, SOWAHC, DNAJB1, PPP1R15A, CYTH2, BIN3, MED20, ZNF45, WAC, SLC19A2, FHOD3, TOB2, GTF2B, KCTD3, HEATR6, CDC37L1,
PDP1, HMGB2, ZFP36, BTG1, MN1, CERT1, TRIB1, THUMPD1, CDKN1A, MAB21L1, SIRT1, LIPT1, BTG2, ZNF282, SLC38A2, THSD1P1, LTN1, PALS1, STBD1, DDIT3, INTS7, CSRNP2, VIPAS39, ABCC10, BRD8,
RAB9A, TSC1, KANSL1L, KDM4A, ATOSB, LMCD1, RNF139, GAS1, EIF4ENIF1, PIK3IP1, HAUS3, DTWD1, FAM222B, CDC42EP4, FZD4, RDH14, DAAM1, SRSF2, RBM4B, RIPK1, TRAF4, GOLPH3L, FRAT1, KANSL2, MED17,
ATXN7, SOX4, GNAI1, STAM, ZNF222, FBXL14, UPF3B, CEBPG, CDKN1C, ERCC5, SLFN12, RBM15, IRS1, MNT, ZNF451, PRKX, FLRT3, MXI1, ARMCX1, DNAJB14, PPP1R3C, KLHL21, IRF2, KCNE4, KHNYN,
TIPARP, KLHL3, HSD17B11, RBM48, PIAS4, TBK1, HEXIM1, BRD2, MARF1, GTPBP2, RIC8B, TRIM21, PHLDA3, ZMYM1, RIOK2, MRTFB, CLK2, ID3, GCLC, RSRP1, CALHM2, CEP68, SALL2, AGTR1, MBD4,
CHFR, LRRN3, IP6K2, CDK9, FOXD1, PLCXD1, FBXO3, BBS7, IFRD1, FGF9, FANCL, IFI16, CEMIP2, ZNF177, EPHB4, NUP58, FAM193B, HNRNPA1, PELI2, TULP3, RNF34, GLUL, SLC7A5, ZNF217, HMOX1,
RGS2, TP53BP2, PCTP, TBPL1, MRM3, IER3, RASL12, AHR, GADD45A, HERC2P9, CBLB, CBX4, CKAP2, ID2, PNRC2, SATB1, IRS2, PSPC1, TMEM39B, MAT2B, NCOA6, ICE1, CD2AP, RIT1, TSC22D1,
ACIN1, PNRC1, ORAI3, DUSP10, YARS2, HSPA1B, BRD1, HECA, MED8, CLP1, SGK1, HMGCR, SNCAIP, ZNF274, MFAP1, KIF1B, CITED2, TBC1D3H, UPF2, DTX4, NSUN3, INPP5E, SEC24B, SYBU, HCFC2,
RBBP6, WDR47, HSPA1A, FAM193A, RETREG3, CRLF3, RSRC2, IFIT3, SIK3, DHX8, SERTAD2, HERPUD1, NXF1, ZNF84, MTCL1, FAXDC2, ARHGAP29, MACIR, KLHDC2, OSR2, RBM39, RNF44, ZKSCAN4, FADD, ZKSCAN7,
ZSCAN26, JAG1, ZEB2, MAP7D1, IRF9, ARHGAP5, ZNF625, TESK2, TMEM140, ZFYVE26, MAD2L1BP, EXPH5, ZNF354A, CBR3, PLEKHO1, HLX, TXNIP, ELF2, TUFT1, PCGF3, PIAS1, FAM53C, BCAR3, TIA1, CLK4,
TOB1, AVPI1, FBXO38, PLEKHF2, TWIST1, TMEM177, USP21, EGLN2, CWC25, DNAJB4, HILPDA, CABYR, INSIG1, GPATCH1, BDKRB1, RCOR3, SIAH2, KMT5B, DEPP1, CYRIA, ARHGEF2, NR1D2, ZNF512B, KDM3A, RNF19B,
RNF111, GIN1, HARS2, TBCC, CRTC3, GSPT2, S100PBP, SECISBP2, CCNG2, SERTAD3, RNF41, KLHDC3, TCF7L2, PMAIP1, RNF38, MAPK7, ARFGAP2, CDKN1B, KLF11, ZBED5, DACT1, GPATCH3, WDR37, RBM25

Gene set: VANADIUM PENTOXIDE 14814 human GSE5339 sample 3556
Study: GSE5339
